# LJP006 MCF10A 3H-afatinib-3.33

Organism: Homo sapiens
Source: Enrichr library LINCS L1000 Chem Pert
Set type: genes differentially expressed after treatment with a drug or compound
Resource: https://clue.io/

Up-regulated or higher (39):
- TSC22D3 (TSC22 domain family member 3)
- SAT1 (spermidine/spermine N1-acetyltransferase 1)
- SUV39H1 (SUV39H1 histone lysine methyltransferase)
- TSPAN13 (tetraspanin 13)
- HSPB8 (heat shock protein family B (small) member 8)
- IGSF3 (immunoglobulin superfamily member 3)
- CXCR4 (C-X-C motif chemokine receptor 4)
- DLK1 (delta like non-canonical Notch ligand 1)
- DEFB1 (defensin beta 1)
- LY6D (lymphocyte antigen 6 family member D)
- GPX3 (glutathione peroxidase 3)
- PIR (pirin)
- SNX2 (sorting nexin 2)
- BCHE (butyrylcholinesterase)
- PHKA1 (phosphorylase kinase regulatory subunit alpha 1)
- GLUL (glutamate-ammonia ligase)
- CXCL12 (C-X-C motif chemokine ligand 12)
- TMT1A (thiol methyltransferase 1A)
- KRT19 (keratin 19)
- HDGFL3 (HDGF like 3)
- IFI27 (interferon alpha inducible protein 27)
- KRT5 (keratin 5)
- FBLN1 (fibulin 1)
- ABHD4 (abhydrolase domain containing 4, N-acyl phospholipase B)
- GJA1 (gap junction protein alpha 1)
- DEPP1 (DEPP autophagy regulator 1)
- GSTP1 (glutathione S-transferase pi 1)
- AKR1B10 (aldo-keto reductase family 1 member B10)
- PROM1 (prominin 1)
- PRDX4 (peroxiredoxin 4)
- OLFM1 (olfactomedin 1)
- ID2 (inhibitor of DNA binding 2)
- TCFL5 (transcription factor like 5)
- SERPINF1 (serpin family F member 1)
- PEX11A (peroxisomal biogenesis factor 11 alpha)
- ADGRG2 (adhesion G protein-coupled receptor G2)
- TUSC3 (tumor suppressor candidate 3)
- AKR1C2 (aldo-keto reductase family 1 member C2)
- AKR1C1 (aldo-keto reductase family 1 member C1)

Down-regulated or lower (87):
- MSLN (mesothelin)
- EREG (epiregulin)
- LDLR (low density lipoprotein receptor)
- EGR2 (early growth response 2)
- EGR1 (early growth response 1)
- TNFRSF12A (TNF receptor superfamily member 12A)
- PRKCA (protein kinase C alpha)
- G0S2 (G0/G1 switch 2)
- SMAD3 (SMAD family member 3)
- CEMIP (cell migration inducing hyaluronidase 1)
- PHLDA1 (pleckstrin homology like domain family A member 1)
- EPHA2 (EPH receptor A2)
- PAM (peptidylglycine alpha-amidating monooxygenase)
- SERPINB2 (serpin family B member 2)
- PHLDA2 (pleckstrin homology like domain family A member 2)
- ADORA2B (adenosine A2b receptor)
- PLAUR (plasminogen activator, urokinase receptor)
- CD9 (CD9 molecule)
- AREG (amphiregulin)
- COA1 (cytochrome c oxidase assembly factor 1)
- DUSP4 (dual specificity phosphatase 4)
- SPRY4 (sprouty RTK signaling antagonist 4)
- HLA-DQA1 (major histocompatibility complex, class II, DQ alpha 1)
- IER2 (immediate early response 2)
- FOSL1 (FOS like 1, AP-1 transcription factor subunit)
- SLCO4A1 (solute carrier organic anion transporter family member 4A1)
- ZNF83 (zinc finger protein 83)
- LCN2 (lipocalin 2)
- CHI3L1 (chitinase 3 like 1)
- GDF15 (growth differentiation factor 15)
- SPARC (secreted protein acidic and cysteine rich)
- CXCL1 (C-X-C motif chemokine ligand 1)
- FAM171A1 (family with sequence similarity 171 member A1)
- TRIM2 (tripartite motif containing 2)
- TGFBR2 (transforming growth factor beta receptor 2)
- ARHGEF2 (Rho/Rac guanine nucleotide exchange factor 2)
- EGR3 (early growth response 3)
- HMGA2 (high mobility group AT-hook 2)
- CXCL8 (C-X-C motif chemokine ligand 8)
- PLAT (plasminogen activator, tissue type)
- EMP1 (epithelial membrane protein 1)
- MAFF (MAF bZIP transcription factor F)
- TFF1 (trefoil factor 1)
- HES1 (hes family bHLH transcription factor 1)
- ODC1 (ornithine decarboxylase 1)
- RRS1 (regulator of ribosome synthesis 1)
- ADRB2 (adrenoceptor beta 2)
- CDC42EP3 (CDC42 effector protein 3)
- CCN2 (cellular communication network factor 2)
- IL1B (interleukin 1 beta)
- LRIG1 (leucine rich repeats and immunoglobulin like domains 1)
- LGR5 (leucine rich repeat containing G protein-coupled receptor 5)
- LIF (LIF interleukin 6 family cytokine)
- HBEGF (heparin binding EGF like growth factor)
- IER3 (immediate early response 3)
- CCL20 (C-C motif chemokine ligand 20)
- THBS1 (thrombospondin 1)
- TM4SF1 (transmembrane 4 L six family member 1)
- SOX9 (SRY-box transcription factor 9)
- ZNF365 (zinc finger protein 365)
- ALDH1A3 (aldehyde dehydrogenase 1 family member A3)
- F3 (coagulation factor III, tissue factor)
- CEACAM5 (CEA cell adhesion molecule 5)
- FHL2 (four and a half LIM domains 2)
- SATB2 (SATB homeobox 2)
- EIF4A1 (eukaryotic translation initiation factor 4A1)
- DUSP6 (dual specificity phosphatase 6)
- ENC1 (ectodermal-neural cortex 1)
- DUSP5 (dual specificity phosphatase 5)
- CEACAM6 (CEA cell adhesion molecule 6)
- TNC (tenascin C)
- S100A12 (S100 calcium binding protein A12)
- F2RL1 (F2R like trypsin receptor 1)
- MYC (MYC proto-oncogene, bHLH transcription factor)
- CLC (Charcot-Leyden crystal galectin)
- CAST (calpastatin)
- PLAU (plasminogen activator, urokinase)
- SORL1 (sortilin related receptor 1)
- ADO (2-aminoethanethiol dioxygenase)
- JAG1 (jagged canonical Notch ligand 1)
- PTX3 (pentraxin 3)
- ANXA3 (annexin A3)
- SPAG4 (sperm associated antigen 4)
- STX1A (syntaxin 1A)
- ITGA6 (integrin subunit alpha 6)
- CHD7 (chromodomain helicase DNA binding protein 7)
- SPRY2 (sprouty RTK signaling antagonist 2)
